Organism: Rattus norvegicus
Source: Enrichr library Drug Perturbations from GEO
Set type: genes differentially expressed after treatment with a drug or compound
Resource: http://www.ncbi.nlm.nih.gov/geo/

Up-regulated or higher (278):
Uqcrc2, Idh2, Txnip, Ndufa8, Nfix, Vezf1, Sh3kbp1, Uba52, Snrnp70, Ndufs8, Hbb-b1, Ldha, Pyy, Gapdh, Napa, Ca3, Hspa4, Reep2, Rpl7a, Iqsec1, Tst, Ptp4a2, Rpl3l, Gnas, Gpx4,
Rpl8, Psmb4, Ldb3, Pdha1, Uso1, Timm17a, Rpl31, Mgst3, Taf6, Slc25a11, Cnbp, Alpl, Psme2, Lgals3bp, Cox5a, Helz, Jph2, Bhlhe41, Or1e35b, Mapk6, Atp1b1, Slc41a3, Acadm, Colq, Higd2a,
Adissp, Cox6a2, Rxrg, Clu, Slc25a4, Uqcrfs1, mt-Co3, Sys1, Asnsd1, Bin1, Ubb, Cox8a, Ankrd1, Nnt, LOC100361879, Or1f32, Cct3, Taldo1, Atp5f1d, Txn2, Hspb6, Mpst, Pkm, Alas1, Dnaja4,
Igf2, Cox6a1, Ppp2r5a, Got1, Dnajb5, Ppif, Or7d11b-ps1, Acads, Ctbp1, Kcnj11, Gpt, H2AFX, Flot1, Ywhah, Cap2, Kti12, Atp5f1b, Ndufa3, Tufm, Map2k2, Myh7, Atp2a2, Nr4a1, Tuba1a,
Dusp1, Tpm1, Timm29, Tnni2, Paics, Tspo, Acsl6, HBA1, Ndufb5, Hspb2, Mdh2, Uqcc2, Rplp2, Slc16a3, Jup, Myl9, Jak1, Usp19, Gfm1, Serpinh1, Mfge8, Eif3d, Slc37a4, Hspe1, Eef1a2,
Pmepa1, Schip1, Taf10, Tomm6, Eif2b2, Ndufs7, Cav3, Pde4c, Tuba1b, Tpi1, Ubr5, Cdc34, Rps11, Dynlrb1, Myl6b, Rpl32l3, H19, Hspb1, Klc1, Vps4a, Sgk1, Myl3, Dlat, Fabp6, Dcaf6,
Ndufb4, Grm7, Cox5b, Rpl10a, Tcap, Ccng1, Ube2j2, Ptov1, Mdh1, Rpl6, Ngfr, Psmb6, Set, Rab11fip3, Rraga, RT1-CE16, Rps16, Rpl28, Hdlbp, Scn1b, Igfbp6, Bsg, Timp2, Dapk3, Grb14,
Psme1, Rt1-ec2, Rps15, RT1-T24-4, Ackr5, Psmb2, Xpo7, Fgf10, Ndufb10, Lgals1, Pgam2, Pomp, Fkbp3, Hikeshi, Atp2a1, Arfgap2, Hbbl1, Tuba4a, Cox4i1, Cst3, Gpx1, Bag6, Nr1d1, Trappc6b, Sdhaf2,
Hspa1a, Tomm20, Raf1, Arpc5l, Rpl29, Tnnc2, Ndufb8, Ifitm10, Dars1, Cyb5r1, Acta2, Col1a1, Lgr4, Myl11, Tfrc, Pvalb, Rpl15, Col15a1, S100a4, Myl1, Apoc3, Flnc, Pfn1, Actg1, Rplp0,
Rpl36, Ndufb2, Sec61b, Ucp2, Cyp2f4, Sh2b2, Hsd11b1, Hsf1, Atp9b, Tubb4b, Fh, Ptger3, Slc6a8, Eif2b4, Asph, Nme2, Rps26, Capns1, Mybph, Tmem255b, Thbs4, Kif13a, Actn2, Calm2, Larp1b,
Cacna2d1, Cdc37, G0s2, Akr1a1, Alas2, Scd, Pabpc4, Nphp1, Akt1, Rpl17-ps1, Copz1, Map1lc3a, Dbp, Pdgfa, Uqcr11, Aldh1a1, Mapkapk3, Akap1, Rps3, Col1a2, Ckmt2, Rpl14, Chad, Ndufv2, Rps19,
Muc17, Aifm1, Mapk14, Rpl35

Down-regulated or lower (321):
Acaa2, Acadl, Acadsb, Acadvl, Acsl1, Actb, Ahcy, Ahnak, Akt2, Ampd1, Anxa1, Anxa4, Aph1a, Apoe, Aqp1, Aqp4, Arf1, Asb2, Atp1a2, Atp5f1c, Atp5mc1, Atp5pb, Atp5pd, Atp5pf, Atp5po,
Atp6v1d, Bcat2, Bnip3l, Btf3l4, Btg1, Btg2, C1r, Cacna1s, Cacng1, Camk2b, Canx, Casq1, Cat, Cd24, Cd36, Cd48, Cd63, Cd74, Cd81, Cdc42, Cebpb, Cgrrf1, Chrna1, Chrnb1, Churc1,
Cited2, Clcn1, Col3a1, Col5a2, Cox7a2, Cox7a2l, Cox8b, Coxfa4, Cpe, Cpt1b, Crp, Cs, Csrp1, Ctsb, Ctsd, Ctsl, Cuta, Cxcl14, Cyb5a, Cyc1, Cycs, Dcn, Dlk1, Dnaja1, Dnajb9,
Dynll1, Ech1, Echs1, Eef2, Eif4a2, Eif4ebp1, Eif4g2, Eloc, Emp1, Eno3, Etfa, Fabp3, Fabp4, Fdft1, Fggy, Ftl1, Fxyd1, Gas5, Glul, Gm2a, Gpd1, Grb10, Grhpr, Grina, Grn,
Gsta1, Gstm7, Gstp1, Gyg1, H1f0, H2az1, Hadhb, Hibadh, Hmgb1-ps33, Hnrnpa3, Hnrnpf, Hnrnpu, Hprt1, Hsp90aa1, Hsp90ab1, Hspa8, Id3, Idh3g, Ifitm3, Igfbp5, Itgb1, Itm2b, Jun, Klf4, Klhl41,
Klk1, Lamtor1, Ldhb, Eef1a1l2, LOC100362049, LOC100362110, LOC100364212, Rbm39, LOC257642, Micos13, LOC361942, LOC499355, Ndufs6, H2az2, LOC687048, Zfp106, LOC688090, Cox6b1, Stmp1, Lpl, Lum, Map1lc3b, Masp1, Matr3, Mgll,
Mgp, Mllt3, Mmp14, Morf4l2, Mpc1, Mrfap1, mt-Atp6, mt-Co1, mt-Co2, mt-Cytb, mt-Nd1, mt-Nd2, mt-Nd4, mt-Nd5, Mt1a, Mt2, Mxi1, Mybpc1, Myf6, Myh1, Myh3, Myh4, Myh6, Myl12a, Myl12b,
Myl4, Myog, Naa15, Ndrg2, Ndufa5, Ndufa9, Ndufab1, Ndufb3, Ndufb6, Ndufb9, Ndufc1, Ndufc2, Neb, Nedd4, Neu2, Nexn, Npm1, Nrarp, Nrbp1, Nsfl1c, Nucleolin, Nudt4, Oaz1, Oxr1, Padi2,
Paip1, Park7, Pcna, Pdk4, Pecam1, Pfkm, Pgk1, Pgm1, Phka1, Phkg1, Pmp22, Pnrc1, Polr1d, Postn, Ppia, Ppp1ca, Ppp1cb, Ppp1r1a, Ppp2r1a, Ppp3r1, Prdx1, Prdx3, Prkar1a, Prnp, Psma2,
Psma3, Psma5, Psma6, Psmb3, Psmb5, Psmc1, Psmc2, Psmc5, Psmd11, Psmd2, Psme4, Ptma, Ptn, Ptp4a1, Pygm, Rab10, Rab12, Rbbp7, Hmgb2l2, Rpl12l2, Cd36l1, Rhob, Rnf4, Rpl10, Rpl11,
Rpl12, Rpl13a, Rpl18, Rpl18a, Rpl22, Rpl24, Rpl26, Rpl3, Rpl36al1, Rpl37, Rpl39, Rpl4, Rpl41, Rps17, Rps25, Rps27a, Rps27l, Rps3a, Rps4x, Rps8, Rps9, Rpsa, RT1-Cl, Sdcbp, Sdha,
Sec62, Selenow, Serinc3, Sirt2, Slc25a3, Smpx, Snrpb, Snrpel1, Sod2, Sparc, Sparcl1, Spry1, Srsf11, Sub1, Suclg1, Tcp11l2, Tecr, Tjp1, Tmbim6, Tmed2, Tmem126b, Tmem59, Tmsb10, Tnfrsf1a, Tnnt3,
Tprg1l, Trim54, Tspan8, Tuba1c, Txnl1, Txnrd1, Uaca, Ubc, Ube2b, Ubxn1, Ucp3, Vamp5, Vcp, Vim, Ybx3, Ywhab, Ywhae, Ywhaz, Zfp36l1, Zftraf1, Zranb2

Gene set: methylprednisolone 6741 rat GSE490 sample 3673
Study: GSE490
